# 28d AMB

Organism: Rattus norvegicus
Source: Enrichr library TG GATES 2020
Set type: genes differentially expressed in rat or human cells and tissues after a compound
Resource: https://toxico.nibiohn.go.jp/english/

Genes (70):
- Acy3 (aminoacylase 3)
- Adgre1 (adhesion G protein-coupled receptor E1)
- Ak4 (adenylate kinase 4)
- Arhgap5 (Rho GTPase activating protein 5)
- Aspa (aspartoacylase)
- BCL2A1A
- Bcl2l1 (Bcl2-like 1)
- Cav2 (caveolin 2)
- Ccl5 (C-C motif chemokine ligand 5)
- Ccna2 (cyclin A2)
- Ccnb1 (cyclin B1)
- Ccnb2 (cyclin B2)
- Cdca3 (cell division cycle associated 3)
- Cdkl5 (cyclin-dependent kinase-like 5)
- Coq10b (coenzyme Q10B)
- Ddit4 (DNA-damage-inducible transcript 4)
- Deptor (DEP domain containing MTOR-interacting protein)
- Duoxa1 (dual oxidase maturation factor 1)
- Dyrk2 (dual specificity tyrosine phosphorylation regulated kinase 2)
- Ect2 (epithelial cell transforming 2)
- Fam117b (family with sequence similarity 117, member B)
- Fzd4 (frizzled class receptor 4)
- Gpnmb (glycoprotein nmb)
- Grem2 (gremlin 2, DAN family BMP antagonist)
- Gstm3 (glutathione S-transferase mu 3)
- H1f10 (H1.10 linker histone)
- Hnrnpa1 (heterogeneous nuclear ribonucleoprotein A1)
- Id3 (inhibitor of DNA binding 3)
- Ifitm3 (interferon induced transmembrane protein 3)
- Ifrd1 (interferon-related developmental regulator 1)
- Igf2bp3 (insulin-like growth factor 2 mRNA binding protein 3)
- Il1b (interleukin 1 beta)
- Itsn2 (intersectin 2)
- Kif20b (kinesin family member 20B)
- Klf9 (KLF transcription factor 9)
- Knstrn (kinetochore-localized astrin/SPAG5 binding protein)
- Mafb (MAF bZIP transcription factor B)
- Mrpl52 (mitochondrial ribosomal protein L52)
- Nfkbia (NFKB inhibitor alpha)
- Nusap1 (nucleolar and spindle associated protein 1)
- Pkib (cAMP-dependent protein kinase inhibitor beta)
- Pla2g4a (phospholipase A2 group 4A)
- Ppp2r5e (protein phosphatase 2 regulatory subunit B', epsilon)
- Prkaa1 (protein kinase AMP-activated catalytic subunit alpha 1)
- Prps2 (phosphoribosyl pyrophosphate synthetase 2)
- Pttg1 (PTTG1 regulator of sister chromatid separation, securin)
- Rad51b (RAD51 paralog B)
- Rbp7 (retinol binding protein 7)
- Rcn2 (reticulocalbin 2)
- Rgs16 (regulator of G-protein signaling 16)
- Rnd3 (Rho family GTPase 3)
- Saxo6 (stabilizer of axonemal microtubules 6)
- Sds (serine dehydratase)
- Slc28a2 (solute carrier family 28 member 2)
- Slc38a2 (solute carrier family 38, member 2)
- Smc4 (structural maintenance of chromosomes 4)
- Spc25 (SPC25 component of NDC80 kinetochore complex)
- Tcn2 (transcobalamin 2)
- Tfrc (transferrin receptor)
- Tiparp (TCDD-inducible poly(ADP-ribose) polymerase)
- Tmem248 (transmembrane protein 248)
- Tmem252 (transmembrane protein 252)
- Tnfrsf11b (TNF receptor superfamily member 11B)
- Tob2 (transducer of ERBB2, 2)
- Top2a (DNA topoisomerase II alpha)
- Trib3 (tribbles pseudokinase 3)
- Ube2b (ubiquitin-conjugating enzyme E2B)
- Ube2c (ubiquitin-conjugating enzyme E2C)
- Vangl1 (VANGL planar cell polarity protein 1)
- Xbp1 (X-box binding protein 1)
